Set: USB1
Species: Homo sapiens
Database: Harmonizome dataset LINCS L1000 CMAP CRISPR Knockout Consensus Signatures
Description: U6 snRNA biogenesis 1. This gene encodes a protein with several conserved domains, however, its exact function is not known. Mutations in this gene are associated with poikiloderma with neutropenia (PN), which shows phenotypic overlap with Rothmund-Thomson syndrome (RTS) caused by mutations in the RECQL4 gene. It is believed that this gene product interacts with RECQL4 protein via SMAD4 proteins, explaining the partial clinical overlap between PN and RTS. Alternatively spliced transcript variants encoding different isoforms have been noted for this gene. [provided by RefSeq, Mar 2011] (NCBI Entrez Gene Database, 79650)
Link: https://ncbi.nlm.nih.gov/gene/79650
Set type: gene perturbation
Association: gene-gene associations by differential expression of gene A following perturbation of gene B
Measurement: gene expression by L1000 assay

Increased expression (250):
ARID4A, NFATC3, XIC, ZDHHC6, CASP10, SCRG1, SLC1A1, IFI27, PGAM1, ADD3, LCN2, CFI, RAMP1, COG2, IL17RB, IFITM1, ESR1, NAT1, FABP7, PROM1, HOPX, MAOB, CDC42, STEAP1, DEFA4,
PTPRZ1, C7, BGN, LTF, ASRGL1, DYRK4, NUSAP1, IGFBP2, FXYD6, OLFM4, PRKACB, COMMD8, BAALC, NME5, CCND2, SCGB2A1, MPO, CSRP3, PLN, GFAP, PARM1, HS3ST1, NSL1, SLC39A8, TSPAN7,
ALDH5A1, POLE2, PLGRKT, GALNT6, SPC25, AK4, SPARCL1, PRIM1, EDN3, OAT, ACAT2, ICAM2, DCXR, IQGAP2, FRZB, SLC47A1, IL2RG, LACTB2, POLE3, CCK, BUB3, CPOX, DAZAP2, LGALS1, MUC4,
CYBA, CEP55, ARHGDIB, MGP, SERPINA5, MFHAS1, PTN, PLK1, NUP37, TCEAL9, DMAC2L, IFI44, SRP9, MAT2B, ATG3, NHERF1, GABRP, NEK2, HTRA1, NKX2-2, RLIG1, CEACAM8, PMP2, PDZK1, GSTO1,
YTHDF1, F3, SCGB1D2, PKP2, IDH2, SERPINA3, SELENOW, TIMM9, MSLN, FERMT1, NRN1, DNAJC9, FAM107A, HOXB7, KIF5C, SV2A, OIP5, IFI16, SUV39H1, MICU2, DLGAP5, TMEM38B, MUC16, RAD51AP1, ANXA1,
ATP1A2, EIF5A, ESD, ARMCX2, GTF3A, CDCA3, COMMD10, TEX30, BRINP3, RFC3, CXCL8, CD48, CLDND1, HAPLN1, CD200, CCNC, BCHE, HADHA, BAD, MRPL39, ABHD10, DLST, CASP2, ALDH9A1, EMILIN1,
PAH, SCN3A, GCA, MKKS, COL1A2, BARD1, NDP, RCN2, GPR19, UBE2D2, SERINC5, TMC5, NDFIP1, C1orf54, ASCL1, G3BP1, EPN2, HOXC6, MMP8, SRGN, RARRES1, ACP6, THBS4, GAP43, GLO1,
CD69, SPON1, PDLIM3, MT1E, RAP1A, LSM2, SDF2L1, EFHC2, TSNAX, ADH5, PEG3, CENPQ, KCTD12, PLAAT4, KLK10, RPA3, BTBD1, RPIA, THYN1, RBBP8, CENPN, NUP85, SH3BGRL, SUB1, RAPGEF5,
IDI1, PRDX3, FZD6, PLPBP, SDHAF3, ORC5, ALDH1A2, FASTKD3, SLC35A5, HMGB2, LPAR1, LINC00623, RNASE1, UBE2E1, NEIL3, PSPH, CANX, ANXA6, GREB1, CILP, ACTR10, WFDC2, TCTN3, ABCG2, RSL24D1,
FBLN5, ANP32E, SMC1A, CLDN10, PDE4B, TBL1XR1, HMGB1, BPI, WDR76, PAGE4, PARP2, FAM169A, TCEA1, FZD7, HOXD11, MRPL13, DRC9, LYPLA1, MYBPC1, COMP, MYOM2, MYRF, HOXA5, ABHD6, GATM

Decreased expression (249):
RPS4Y1, SYNGR3, PPL, TBC1D8, KDM5D, ZNF586, AHNAK2, DST, IL7R, TOX3, CD55, FAM13A, PHLDA2, PSCA, PEG10, CD36, MVP, ACSL1, S100A7, SIDT2, EIF1AY, USP7, MTCL1, MET, SOX11,
PERP, FTH1, EPB41L3, PBX3, PHACTR2, RTN2, PLXNB2, AKR7A2, TLE1, ACADVL, S100A8, NETO2, ID1, GNAS, MAGEA3, SFRP1, GNG11, CLTB, KCNJ15, TMEM131L, INHBB, MAP3K5, CTNND1, ETS2, FHL2,
TGFBI, DDX3Y, KRT18, FOXD1, ZNF91, ASAP2, TCTA, PLXNC1, ADM, TUFT1, SFN, MITF, THBD, S100A9, TAX1BP3, STUB1, RTL8C, TRIM29, KRT7, MICAL1, BASP1, L1CAM, CLU, RTN1, ASS1,
NADK, TSPAN4, S100A2, KRT8, DSP, CD44, LXN, CXCL9, FABP4, JMJD6, SEMA3C, HMOX1, SOWAHC, PPARG, RABEP2, SCD5, TIMM13, SHOX2, IGF2R, KIAA0930, LDOC1, FRY, TNFRSF21, CDH1, RND3,
CHST2, CDIPT, MBOAT7, ADAMTS1, EML1, GAB2, NEAT1, AUTS2, AQP3, TSC22D2, MICALL1, NXN, PIEZO2, DBN1, CYB5R3, KANK1, ACKR3, SIK1, TNS3, AZGP1, BTBD3, TBC1D4, SLC2A6, TLE4, GABRE,
RHOBTB3, SEMA4C, LEF1, PRKAR2B, MAP7, AKR1C2, PLAGL1, STX1A, SRD5A1, AKAP9, ATP2B1, RRP12, GCH1, LAMB1, CHGB, IRS2, TMEM158, TRIOBP, TBC1D9, MYOF, FNBP1L, KYNU, LAMP3, AKR1B1, PMP22,
ATP7A, DMXL2, KCNS3, PER1, JMJD1C, MGLL, SASH1, MYH9, KCNJ2, MIR22HG, ARHGAP17, EPHA2, CRISPLD2, HOOK2, HSD17B2, PTGER4, TLR2, TRIB1, TIAM1, HSPA1A, LAMB3, PDZD2, LCP1, DNAJA3, SSBP2,
EGR1, JUP, PDE10A, VCL, PAX5, GBP2, ZNF83, ATP2A3, EHBP1, EGFL6, LMNA, IGSF3, PI3, FOSL2, TM4SF1, ATP9A, PLCB4, SLC20A1, RET, GALNT7, ZNF331, GAREM1, HEBP2, LYST, NR4A1,
ORAI3, PLS3, OBSL1, NID1, PACSIN2, S100A10, BTG1, SAMM50, GATA2, NRIP3, RABAC1, AAMDC, PPME1, GALNT2, CX3CR1, SPATS2L, TP53BP2, LIMCH1, IDO1, TENM3, LRP8, NUMA1, SPAG7, TYR, SEZ6L2,
ZMAT3, TSPO, ABCC10, PLXDC1, PI4KA, DUSP5, COL5A2, ME3, NDEL1, AKR1C1, FBLN1, LOXL2, IL17RA, CRTAC1, CTSA, USP9Y, GTF2IRD1, DENND5A, TRPV2, ABCC3, LYPD3, PIK3CA, MFAP5, CCR7
